# LJP006 HEPG2 24H-canertinib-10

Organism: Homo sapiens
Source: Enrichr library LINCS L1000 Chem Pert
Set type: genes differentially expressed after treatment with a drug or compound
Resource: https://clue.io/

Up-regulated or higher (96):
- AARS1 (alanyl-tRNA synthetase 1)
- ABCB6 (ATP binding cassette subfamily B member 6 (LAN blood group))
- ABCC1 (ATP binding cassette subfamily C member 1 (ABCC1 blood group))
- ABHD4 (abhydrolase domain containing 4, N-acyl phospholipase B)
- ABL1 (ABL proto-oncogene 1, non-receptor tyrosine kinase)
- ADM (adrenomedullin)
- AKR1B1 (aldo-keto reductase family 1 member B)
- AKR1B10 (aldo-keto reductase family 1 member B10)
- AKR1C1 (aldo-keto reductase family 1 member C1)
- AKR1C2 (aldo-keto reductase family 1 member C2)
- AKR1C3 (aldo-keto reductase family 1 member C3)
- ALDH1A1 (aldehyde dehydrogenase 1 family member A1)
- ALDH3A1 (aldehyde dehydrogenase 3 family member A1)
- ALDOC (aldolase, fructose-bisphosphate C)
- APBB2 (amyloid beta precursor protein binding family B member 2)
- AQP3 (aquaporin 3 (Gill blood group))
- ASAH1 (N-acylsphingosine amidohydrolase 1)
- ASNS (asparagine synthetase (glutamine-hydrolyzing))
- ATF4 (activating transcription factor 4)
- BAG2 (BAG cochaperone 2)
- BCL6 (BCL6 transcription repressor)
- CAST (calpastatin)
- CHMP1B (charged multivesicular body protein 1B)
- CPT1A (carnitine palmitoyltransferase 1A)
- CTSL (cathepsin L)
- CYP1B1 (cytochrome P450 family 1 subfamily B member 1)
- DDIT4 (DNA damage inducible transcript 4)
- ELF1 (E74 like ETS transcription factor 1)
- FTH1 (ferritin heavy chain 1)
- G6PD (glucose-6-phosphate dehydrogenase)
- GABARAPL1 (GABA type A receptor associated protein like 1)
- GCLC (glutamate-cysteine ligase catalytic subunit)
- GNPDA1 (glucosamine-6-phosphate deaminase 1)
- GOLGA8A (golgin A8 family member A)
- GPX2 (glutathione peroxidase 2)
- GREM1 (gremlin 1, DAN family BMP antagonist)
- HEXB (hexosaminidase subunit beta)
- HMOX1 (heme oxygenase 1)
- HTATIP2 (HIV-1 Tat interactive protein 2)
- IDO1 (indoleamine 2,3-dioxygenase 1)
- IFRD1 (interferon related developmental regulator 1)
- IGHM (immunoglobulin heavy constant mu)
- KRT13 (keratin 13)
- KYNU (kynureninase)
- LHFPL2 (LHFPL tetraspan subfamily member 2)
- LIMCH1 (LIM and calponin homology domains 1)
- LOX (lysyl oxidase)
- LRP10 (LDL receptor related protein 10)
- MAP1B (microtubule associated protein 1B)
- MAPK13 (mitogen-activated protein kinase 13)
- MAST4 (microtubule associated serine/threonine kinase family member 4)
- ME1 (malic enzyme 1)
- MECOM (MDS1 and EVI1 complex locus)
- MTHFD2 (methylenetetrahydrofolate dehydrogenase (NADP+ dependent) 2, methenyltetrahydrofolate cyclohydrolase)
- NEAT1 (nuclear paraspeckle assembly transcript 1)
- NQO1 (NAD(P)H quinone dehydrogenase 1)
- NR3C1 (nuclear receptor subfamily 3 group C member 1)
- NUPR1 (nuclear protein 1, transcriptional regulator)
- PDE4DIP (phosphodiesterase 4D interacting protein)
- PFN2 (profilin 2)
- PGD (phosphogluconate dehydrogenase)
- PHGDH (phosphoglycerate dehydrogenase)
- PITX1 (paired like homeodomain 1)
- PLBD1 (phospholipase B domain containing 1)
- PLPP3 (phospholipid phosphatase 3)
- RAP1GAP (RAP1 GTPase activating protein)
- RFK (riboflavin kinase)
- RRAGD (Ras related GTP binding D)
- SCAMP1 (secretory carrier membrane protein 1)
- SCPEP1 (serine carboxypeptidase 1)
- SERPINE1 (serpin family E member 1)
- SERPINI1 (serpin family I member 1)
- SH3BP4 (SH3 domain binding protein 4)
- SH3YL1 (SH3 and SYLF domain containing 1)
- SIK3 (SIK family kinase 3)
- SIX2 (SIX homeobox 2)
- SLC3A2 (solute carrier family 3 member 2)
- SLC7A1 (solute carrier family 7 member 1)
- SLC7A11 (solute carrier family 7 member 11)
- SOWAHC (sosondowah ankyrin repeat domain family member C)
- SPART (spartin)
- SQSTM1 (sequestosome 1)
- STAB1 (stabilin 1)
- STC2 (stanniocalcin 2)
- TCIM (transcriptional and immune response regulator)
- THBS4 (thrombospondin 4)
- TNPO1 (transportin 1)
- TPP1 (tripeptidyl peptidase 1)
- TRIM16 (tripartite motif containing 16)
- TSKU (tsukushi, small leucine rich proteoglycan)
- TXNRD1 (thioredoxin reductase 1)
- UCHL1 (ubiquitin C-terminal hydrolase L1)
- XIST (X inactive specific transcript)
- XPOT (exportin for tRNA)
- YARS1 (tyrosyl-tRNA synthetase 1)
- ZSCAN31 (zinc finger and SCAN domain containing 31)

Down-regulated or lower (77):
- ACOT9 (acyl-CoA thioesterase 9)
- ADH1B (alcohol dehydrogenase 1B (class I), beta polypeptide)
- ARHGDIB (Rho GDP dissociation inhibitor beta)
- BIRC5 (baculoviral IAP repeat containing 5)
- C6 (complement C6)
- C7 (complement C7)
- CAV1 (caveolin 1)
- CCNA2 (cyclin A2)
- CD200 (CD200 molecule)
- CD44 (CD44 molecule (IN blood group))
- CDK1 (cyclin dependent kinase 1)
- CENPU (centromere protein U)
- CKS1B (CDC28 protein kinase regulatory subunit 1B)
- CNN3 (calponin 3)
- COL1A1 (collagen type I alpha 1 chain)
- COL1A2 (collagen type I alpha 2 chain)
- COL3A1 (collagen type III alpha 1 chain)
- COL5A2 (collagen type V alpha 2 chain)
- COL6A2 (collagen type VI alpha 2 chain)
- CRYBG1 (crystallin beta-gamma domain containing 1)
- DLGAP5 (DLG associated protein 5)
- DPYSL2 (dihydropyrimidinase like 2)
- EIF1AY (eukaryotic translation initiation factor 1A Y-linked)
- ELOVL2 (ELOVL fatty acid elongase 2)
- ERBB2 (erb-b2 receptor tyrosine kinase 2)
- EREG (epiregulin)
- EXOSC4 (exosome component 4)
- FABP7 (fatty acid binding protein 7)
- FSTL1 (follistatin like 1)
- GINS1 (GINS complex subunit 1)
- IFI27 (interferon alpha inducible protein 27)
- IFI6 (interferon alpha inducible protein 6)
- IFITM1 (interferon induced transmembrane protein 1)
- IFITM2 (interferon induced transmembrane protein 2)
- IFITM3 (interferon induced transmembrane protein 3)
- IGFBP7 (insulin like growth factor binding protein 7)
- IL1R2 (interleukin 1 receptor type 2)
- INPP4B (inositol polyphosphate-4-phosphatase type II B)
- IPO13 (importin 13)
- KIF20A (kinesin family member 20A)
- LRRC17 (leucine rich repeat containing 17)
- LUM (lumican)
- MAD2L1 (mitotic arrest deficient 2 like 1)
- MARCKSL1 (MARCKS like 1)
- MCAM (melanoma cell adhesion molecule)
- MELK (maternal embryonic leucine zipper kinase)
- MYB (MYB proto-oncogene, transcription factor)
- MYCBP (MYC binding protein)
- NAT1 (N-acetyltransferase 1)
- NFIB (nuclear factor I B)
- NPY1R (neuropeptide Y receptor Y1)
- NR2F2 (nuclear receptor subfamily 2 group F member 2)
- NUSAP1 (nucleolar and spindle associated protein 1)
- PARP2 (poly(ADP-ribose) polymerase 2)
- PCLAF (PCNA clamp associated factor)
- PCP4 (Purkinje cell protein 4)
- PRDX2 (peroxiredoxin 2)
- PRKAR2B (protein kinase cAMP-dependent type II regulatory subunit beta)
- PXMP2 (peroxisomal membrane protein 2)
- RAD51AP1 (RAD51 associated protein 1)
- RARRES2 (retinoic acid receptor responder 2)
- RFC3 (replication factor C subunit 3)
- RFC5 (replication factor C subunit 5)
- RRM2 (ribonucleotide reductase regulatory subunit M2)
- S100A4 (S100 calcium binding protein A4)
- SCEL (sciellin)
- SKP2 (S-phase kinase associated protein 2)
- SLC27A2 (solute carrier family 27 member 2)
- SORBS1 (sorbin and SH3 domain containing 1)
- SPARC (secreted protein acidic and cysteine rich)
- STMN1 (stathmin 1)
- TK1 (thymidine kinase 1)
- TMSB15A (thymosin beta 15A)
- TOP2A (DNA topoisomerase II alpha)
- UBE2C (ubiquitin conjugating enzyme E2 C)
- VCAM1 (vascular cell adhesion molecule 1)
- YKT6 (YKT6 vesicular SNARE protein)
